LJP006 HS578T 3H-PHA-793887-0.12
Homo sapiens, Enrichr library LINCS L1000 Chem Pert

Set type: genes differentially expressed after treatment with a drug or compound
Resource: https://clue.io/

Up-regulated or higher (62):
ABHD6, ABLIM1, ACKR3, ADD3, ADIRF, AHCYL1, AIF1, ALB, ASNS, C6orf62, CCL20, CCND2, CEACAM6, CHMP4A, COXFA4L2, CSRP2, CXCL1, CYP4B1, DEFA4, EIF5A, FASTKD5, FKBP14, FLRT2, GJA1, GSTA1,
IFRD2, KHDRBS3, LRRN3, MEF2C, MICAL2, MOK, NELL2, NPTX2, PAN2, PEG3, PEX11A, PID1, PLPBP, PRKCI, RAC2, RBP1, RETREG1, RPL31, S100A8, S100A9, SARAF, SLC39A14, SPINT1, SPINT2, STEAP1,
STX1A, TARS1, TMEM260, TNFRSF10B, TNS1, TSPAN12, TSPAN13, TSPAN5, UBE2M, VAMP8, XIST, XPNPEP1

Down-regulated or lower (105):
- FZD7 (frizzled class receptor 7)
- UBE2J1 (ubiquitin conjugating enzyme E2 J1)
- H2AX (H2A.X variant histone)
- CCNF (cyclin F)
- BACE2 (beta-secretase 2)
- TLE4 (TLE family member 4, transcriptional corepressor)
- MUC5B (mucin 5B, oligomeric mucus/gel-forming)
- PDGFA (platelet derived growth factor subunit A)
- GATA3 (GATA binding protein 3)
- CDKN2AIP (CDKN2A interacting protein)
- NID1 (nidogen 1)
- SPON2 (spondin 2)
- COL4A6 (collagen type IV alpha 6 chain)
- CDC20 (cell division cycle 20)
- TUBB6 (tubulin beta 6 class V)
- TUBB4B (tubulin beta 4B class IVb)
- MMP7 (matrix metallopeptidase 7)
- RPL10 (ribosomal protein L10)
- MYB (MYB proto-oncogene, transcription factor)
- VAT1 (vesicle amine transport 1)
- GPNMB (glycoprotein nmb)
- APOD (apolipoprotein D)
- EFEMP1 (EGF-like fibulin extracellular matrix protein 1)
- ADM (adrenomedullin)
- COQ8A (coenzyme Q8A)
- GABRP (gamma-aminobutyric acid type A receptor subunit pi)
- EFHD1 (EF-hand domain family member D1)
- CDC25A (cell division cycle 25A)
- KLHL9 (kelch like family member 9)
- RGS1 (regulator of G protein signaling 1)
- TFAP2A (transcription factor AP-2 alpha)
- SULF1 (sulfatase 1)
- KLHL21 (kelch like family member 21)
- DDX10 (DEAD-box helicase 10)
- ZFP36L2 (ZFP36 like 2 zinc finger CCCH-type)
- SNRK (SNF related kinase)
- SUV39H1 (SUV39H1 histone lysine methyltransferase)
- MTSS1 (MTSS I-BAR domain containing 1)
- JCHAIN (joining chain of multimeric IgA and IgM)
- LMNB1 (lamin B1)
- RGS2 (regulator of G protein signaling 2)
- FABP4 (fatty acid binding protein 4)
- SCAF8 (SR-related CTD associated factor 8)
- SPHK1 (sphingosine kinase 1)
- IGKV1-5 (immunoglobulin kappa variable 1-5)
- MTCL1 (microtubule crosslinking factor 1)
- NETO2 (neuropilin and tolloid like 2)
- FST (follistatin)
- ARID5B (AT-rich interaction domain 5B)
- DKK1 (dickkopf Wnt signaling pathway inhibitor 1)
- HLA-DQA1 (major histocompatibility complex, class II, DQ alpha 1)
- HES1 (hes family bHLH transcription factor 1)
- KRT18 (keratin 18)
- LMO4 (LIM domain only 4)
- THBS2 (thrombospondin 2)
- CCNE2 (cyclin E2)
- IGLV3-19 (immunoglobulin lambda variable 3-19)
- CDCA4 (cell division cycle associated 4)
- IGKV4-1 (immunoglobulin kappa variable 4-1)
- GADD45B (growth arrest and DNA damage inducible beta)
- VAV3 (vav guanine nucleotide exchange factor 3)
- ARL4C (ARF like GTPase 4C)
- KRT23 (keratin 23)
- TFAP2C (transcription factor AP-2 gamma)
- CADM1 (cell adhesion molecule 1)
- TCF7L2 (transcription factor 7 like 2)
- EIF5 (eukaryotic translation initiation factor 5)
- IGHM (immunoglobulin heavy constant mu)
- SFRP1 (secreted frizzled related protein 1)
- JUN (Jun proto-oncogene, AP-1 transcription factor subunit)
- H4C3 (H4 clustered histone 3)
- LDLRAD4 (low density lipoprotein receptor class A domain containing 4)
- MYBL1 (MYB proto-oncogene like 1)
- KLF6 (KLF transcription factor 6)
- FCGBP (Fc gamma binding protein)
- LTF (lactotransferrin)
- DMBT1 (deleted in malignant brain tumors 1)
- AURKA (aurora kinase A)
- HOXA10 (homeobox A10)
- BAMBI (BMP and activin membrane bound inhibitor)
- S100A11 (S100 calcium binding protein A11)
- KDM3A (lysine demethylase 3A)
- AKAP12 (A-kinase anchoring protein 12)
- HMOX1 (heme oxygenase 1)
- TNFSF4 (TNF superfamily member 4)
- CITED2 (Cbp/p300 interacting transactivator with ED-rich tail 2)
- MYH10 (myosin heavy chain 10)
- ELF5 (E74 like ETS transcription factor 5)
- ATF1 (activating transcription factor 1)
- RARRES1 (retinoic acid receptor responder 1)
- ADAMTS1 (ADAM metallopeptidase with thrombospondin type 1 motif 1)
- TCN1 (transcobalamin 1)
- DDIT4 (DNA damage inducible transcript 4)
- STK26 (serine/threonine kinase 26)
- RRM2 (ribonucleotide reductase regulatory subunit M2)
- TGIF1 (TGFB induced factor homeobox 1)
- KRT14 (keratin 14)
- PIP (prolactin induced protein)
- IGLV2-23 (immunoglobulin lambda variable 2-23)
- IGLJ3 (immunoglobulin lambda joining 3)
- IGL (immunoglobulin lambda locus)
- IGHD (immunoglobulin heavy constant delta)
- FGFR2 (fibroblast growth factor receptor 2)
- AP2B1 (adaptor related protein complex 2 subunit beta 1)
- BICC1 (BicC family RNA binding protein 1)
